Organism: Homo sapiens
Source: Harmonizome dataset Tahoe Therapeutics Tahoe 100M Perturbation Atlas
Set type: drug perturbation
Association: gene-drug perturbation associations by differential expression of gene following drug perturbation
Measurement: gene expression by RNA-seq

Increased expression (100):
ASPH, GPC6, MYH9, FRMD4A, TRIO, GLS2, KCNMA1, EXT1, FNDC3B, SMAD3, ABCA1, RAI14, NRIP1, NAV2, ATP13A3, TPM3, GLIS3, VCL, NPM1, ITGAV, IMMP2L, PBX1, HNRNPA2B1, HSP90AB1, AHNAK,
P3H2, APP, SPTBN1, AGAP1, CALU, ASAP1, TSHZ2, PALM2AKAP2, TNS3, LPP, VPS13B, ANKRD10, SEPTIN9, MACF1, PDE4D, ANKRD11, PTK2, PAX8, DNAJC5, FAT1, EIF3A, TFPI, MYL6, AKT3, RRM2,
PTBP3, SDC4, ETV6, SP3, YWHAQ, DOCK5, EXOC4, ADAM10, DST, UACA, RUNX1, ARRDC3, PLOD2, EHBP1, DCBLD2, IGFN1, SLC4A4, SET, KLF7, ACTR3, PDLIM5, SBF2, SPIDR, FNIP1, STAT1,
BIRC6, NRP1, CRIM1, VEGFA, CMIP, SAMD4A, RAD51B, ZCCHC7, COL4A1, FAM20C, DENND5A, KYNU, USP34, GIGYF2, HNRNPA3, RBMS1, SEC24D, AKAP13, EFNA5, MSN, AGFG1, LUC7L2, UBR5, SMYD3, DENND2B

Decreased expression (100):
FTL GAPDH TMSB10 IGFBP3 VIM FTH1 HSPA5 HSPB1 RPS6 B2M ICAM1 RPL35A PFN1 EIF1 AKR1B1 RPLP1 POTEF GDF15 CXCL8 ZFP36L1 NDRG1 UBC HSP90B1 CSF1 LOC112694756
RPS19 PDIA3 RPS5 HLA-B P4HB PKM CTSD SPARC MT2A RPL28 RPL34 RPS8 RPL31 RPL12 RPS20 S100A10 RPLP0 TPT1 RPL8 RPLP2 IFITM3 RPL23 RPS14 GNAS CD44
RPS24 TKT ARF1 MTDH ADM LMNA RAB7A RAB2A HMGA1 PPDPF ARIH1 CHCHD2 TAGLN2 RACK1 LGALS1 CXXC1 MYADM RPS2 SDCBP HLA-A S100A6 RPL19 TFPI2 SCD ATP5F1B
FOSB RPS13 RPS23 RPL30 EEF2 MORF4L2 S100A11 HLA-C TUBA1B TNFAIP6 RPL35 RPL11 HMGB1 UBB S100A9 LGALS3BP RPS27 RPS16 LITAF MARCKS RPS27A TIMP2 CYB5R3 TAX1BP1 TPI1

Gene set: Rimonabant (Hydrochloride)_A498
Rimonabant (Hydrochloride) perturbation in A498 cell line (Tahoe Therapeutics)
